Organism: Homo sapiens
Source: Enrichr library LINCS L1000 Chem Pert
Set type: genes differentially expressed after treatment with a drug or compound
Resource: https://clue.io/

Up-regulated or higher (41):
ADH5, ADSL, APOE, ARHGAP28, ARID4B, ASRGL1, ATRX, BTF3P11, C5, CA12, CACNA1G, CACYBP, CAPN10, CBFA2T2, CBLL1, CCL25, CD33, CDH3, CDK4, CHRDL1, CLPX, COA1, COL19A1, COPS8, DEFB1,
DLGAP4, DNAJC9, DOCK9, EP400, FAIM, GNAI2, GNB5, HNF4G, IGF2BP2, ITGA4, NAXD, NOTCH1, PPP2R5D, PRPF18, PTK2B, TM4SF1

Down-regulated or lower (38):
- ALDH9A1 (aldehyde dehydrogenase 9 family member A1)
- ALDOA (aldolase, fructose-bisphosphate A)
- ALOX5AP (arachidonate 5-lipoxygenase activating protein)
- ATG9A (autophagy related 9A)
- BCL7A (BAF chromatin remodeling complex subunit BCL7A)
- BHMT2 (betaine--homocysteine S-methyltransferase 2)
- CANX (calnexin)
- CD53 (CD53 molecule)
- CD55 (CD55 molecule (Cromer blood group))
- CEP68 (centrosomal protein 68)
- CHL1 (cell adhesion molecule L1 like)
- CHMP3 (charged multivesicular body protein 3)
- CLCA2 (chloride channel accessory 2)
- CLEC1B (C-type lectin domain family 1 member B)
- CLEC2B (C-type lectin domain family 2 member B)
- CLU (clusterin)
- CSGALNACT2 (chondroitin sulfate N-acetylgalactosaminyltransferase 2)
- DHRS9 (dehydrogenase/reductase 9)
- DNTTIP2 (deoxynucleotidyltransferase terminal interacting protein 2)
- DPM2 (dolichyl-phosphate mannosyltransferase subunit 2, regulatory)
- DPY19L2P2 (DPY19L2 pseudogene 2)
- DTNA (dystrobrevin alpha)
- DYNLT3 (dynein light chain Tctex-type 3)
- EED (embryonic ectoderm development)
- EIF4B (eukaryotic translation initiation factor 4B)
- ELAVL4 (ELAV like RNA binding protein 4)
- ENSA (endosulfine alpha)
- HAVCR1 (hepatitis A virus cellular receptor 1)
- LINC01565 (long independently transcribed non-coding RNA 1565)
- LPGAT1 (lysophosphatidylglycerol acyltransferase 1)
- MIA2 (MIA SH3 domain ER export factor 2)
- PLEKHH3 (pleckstrin homology, MyTH4 and FERM domain containing H3)
- RETREG2 (reticulophagy regulator family member 2)
- RRP1B (ribosomal RNA processing 1B)
- SYNRG (synergin gamma)
- TDRD3 (tudor domain containing 3)
- TFEB (transcription factor EB)
- ZNF821 (zinc finger protein 821)

Gene set: CPC006 HCC515 6H-perhexiline maleate-10.0
